# CPC001 HCC515 24H-brefeldin a-10.0

Organism: Homo sapiens
Source: Enrichr library LINCS L1000 Chem Pert
Set type: genes differentially expressed after treatment with a drug or compound
Resource: https://clue.io/

Up-regulated or higher (86):
- NPEPL1 (aminopeptidase like 1)
- PRKD3 (protein kinase D3)
- TCF20 (transcription factor 20)
- DNMT3L (DNA methyltransferase 3 like)
- DCAF10 (DDB1 and CUL4 associated factor 10)
- LHX3 (LIM homeobox 3)
- CCNA2 (cyclin A2)
- PTPN2 (protein tyrosine phosphatase non-receptor type 2)
- CEP76 (centrosomal protein 76)
- CCL25 (C-C motif chemokine ligand 25)
- ELAC2 (elaC ribonuclease Z 2)
- RTN3 (reticulon 3)
- CDH3 (cadherin 3)
- VIPAS39 (VPS33B interacting protein, apical-basolateral polarity regulator, spe-39 homolog)
- NABP1 (nucleic acid binding protein 1)
- PAX4 (paired box 4)
- IGHM (immunoglobulin heavy constant mu)
- MTMR7 (myotubularin related protein 7)
- NR4A1 (nuclear receptor subfamily 4 group A member 1)
- TKFC (triokinase and FMN cyclase)
- RALBP1 (ralA binding protein 1)
- ASRGL1 (asparaginase and isoaspartyl peptidase 1)
- DMWD (DM1 locus, WD repeat containing)
- HAVCR1 (hepatitis A virus cellular receptor 1)
- GCFC2 (GC-rich sequence DNA-binding factor 2)
- TAX1BP1 (Tax1 binding protein 1)
- CCKAR (cholecystokinin A receptor)
- TACR2 (tachykinin receptor 2)
- BTF3P11 (basic transcription factor 3 pseudogene 11)
- DTNA (dystrobrevin alpha)
- TNFRSF11B (TNF receptor superfamily member 11b)
- PNLIPRP2 (pancreatic lipase related protein 2 (gene/pseudogene))
- DLGAP2 (DLG associated protein 2)
- PAX8 (paired box 8)
- CREB1 (cAMP responsive element binding protein 1)
- TBC1D1 (TBC1 domain family member 1)
- CAV2 (caveolin 2)
- PPP6R1 (protein phosphatase 6 regulatory subunit 1)
- SPEN (spen family transcriptional repressor)
- ADRA2C (adrenoceptor alpha 2C)
- GUF1 (GTP binding elongation factor GUF1)
- XK (X-linked Kx blood group antigen, Kell and VPS13A binding protein)
- TIGAR (TP53 induced glycolysis regulatory phosphatase)
- PCDH1 (protocadherin 1)
- PKP3 (plakophilin 3)
- FBXO21 (F-box protein 21)
- CDK10 (cyclin dependent kinase 10)
- AGFG2 (ArfGAP with FG repeats 2)
- PLCE1 (phospholipase C epsilon 1)
- SLC27A3 (solute carrier family 27 member 3)
- ADCY2 (adenylate cyclase 2)
- NBR1 (NBR1 autophagy cargo receptor)
- MEIS3P1 (Meis homeobox 3 pseudogene 1)
- PID1 (phosphotyrosine interaction domain containing 1)
- RPA1 (replication protein A1)
- THAP11 (THAP domain containing 11)
- DLEC1 (DLEC1 cilia and flagella associated protein)
- DENND2D (DENN domain containing 2D)
- NPR1 (natriuretic peptide receptor 1)
- GDI2 (GDP dissociation inhibitor 2)
- RPA2 (replication protein A2)
- HINT1 (histidine triad nucleotide binding protein 1)
- MARS1 (methionyl-tRNA synthetase 1)
- FSCN1 (fascin actin-bundling protein 1)
- CCT6A (chaperonin containing TCP1 subunit 6A)
- NRXN2 (neurexin 2)
- CPD (carboxypeptidase D)
- AKR1C2 (aldo-keto reductase family 1 member C2)
- ECEL1 (endothelin converting enzyme like 1)
- GABBR2 (gamma-aminobutyric acid type B receptor subunit 2)
- ALG8 (ALG8 alpha-1,3-glucosyltransferase)
- FNDC3B (fibronectin type III domain containing 3B)
- EDEM3 (ER degradation enhancing alpha-mannosidase like protein 3)
- CCP110 (centriolar coiled-coil protein 110)
- LMO4 (LIM domain only 4)
- EZH1 (enhancer of zeste 1 polycomb repressive complex 2 subunit)
- HNF4G (hepatocyte nuclear factor 4 gamma)
- EIF3A (eukaryotic translation initiation factor 3 subunit A)
- IFNA2 (interferon alpha 2)
- FOXE1 (forkhead box E1)
- CRBN (cereblon)
- ARHGEF3 (Rho guanine nucleotide exchange factor 3)
- TCP10L3 (t-complex 10 like 3 (pseudogene))
- NCR3 (natural cytotoxicity triggering receptor 3)
- IMPDH1 (inosine monophosphate dehydrogenase 1)
- C5 (complement C5)

Down-regulated or lower (237):
ABCC3, ABCF3, ACOT13, ACTB, ACTR5, ADAM17, ADAMTS7, ADAMTS9, ADAR, ADGRB3, ADGRE3, ADRB2, AGRN, AHCYL2, AKR1C1, AKT3, AKTIP, ALAD, ALDH6A1, ALX3, AMACR, AMD1, ANKRD2, ANKRD36BP2, AP1M2,
APAF1, APOA1, APPBP2, AQP1, ARHGAP25, ARHGAP35, ARMH3, ARPC2, ARPP19, ASB1, ASB8, ASGR1, ASGR2, ASIC2, ASMT, ATF5, ATP2A3, ATP2C1, ATP5MJ, ATP6V0A2, ATP6V0C, ATP6V1D, ATP7A, ATP9A, ATXN7L1,
AURKA, AVEN, B4GALT3, BABAM2, BAHD1, BCAT1, BCL2L10, BCL6, BCLAF1, BEND5, BHLHE40, BLCAP, BTF3, C2orf72, CACNA1I, CACNB1, CACTIN, CALM1, CALR, CALU, CAP2, CAPNS1, CAPRIN1, CAPRIN2, CASKIN2,
CASP10, CCDC33, CCDC40, CCL18, CCL19, CCL5, CD164, CD36, CD47, CD86, CDC14B, CDC16, CDC25A, CDH18, CDKL5, CENPC, CENPM, CES3, CGREF1, CHIC2, CHRNA4, CIAO3, CIB2, CIZ1, CLDN18,
CLN3, CNOT4, CNTLN, COL10A1, COL11A1, COL11A2, COL16A1, COL4A6, COL5A1, COMT, COPE, CPNE1, CPNE6, CRB1, CRISP3, CRK, CRYZ, CYP2D6, DAG1, DAXX, DCAF6, DCAKD, DCP1A, DCPS, DDX27,
DEGS1, DHRS7B, DIDO1, DKC1, DMC1, DNAAF1, DNAJA2, DOT1L, DUSP3, EED, EEF1D, EGFR, EHMT1, ELMO1, EML3, ENPP1, EPAS1, ERC2-IT1, ESRRA, F11R, FAM13A, FERMT2, FGFR1, FGFR2, FH,
FLAD1, FMO2, FOLH1, FRAT1, FRAT2, FUBP1, GABRG2, GABRP, GAPDH, GATA2, GFI1B, GP2, GPATCH3, GPR88, GPRASP3, GTF2A1, GTF2E2, GUCY1A2, H2AC8, HAT1, HCN2, HDLBP, HESX1, HFE, HLA-DMA,
HLA-DRA, HLF, HLTF, HROB, HSD17B12, IDH2, IKBKE, IL1R1, ILK, JMJD6, KIF14, LINC00574, LINC01558, LINC01565, LRRC41, LSR, MIF, MISP, MYDGF, NENF, NGRN, NOLC1, NR4A3, OXCT1, PCM1,
PIGB, PIP4K2B, PMAIP1, POLG2, POP4, PPIG, PSME2, PTPRC, PUF60, PXN, RAB27A, RBM48, RBM6, RETREG2, RPL39L, RRN3, SACK1E, SATB1, SGF29, SKIC2, SLC25A16, SMNDC1, SPAG7, SPP1, STAT5B,
TADA3, TEDC2, TFDP1, TMA16, TMEM230, TMEM267, VGLL4, XBP1, YKT6, ZC2HC1C, ZNF862, ZSCAN12
